# GSE110303,GSE110304 1 V 2 ESTRADIOL MOUSE

Organism: Mus musculus
Source: Enrichr library RummaGEO DrugPerturbations 2025
Set type: genes differentially expressed after treatment with a drug or compound
Resource: https://rummageo.com/

Up-regulated or higher (14):
Limch1, Ccdc3, Lurap1l, Slc20a2, Cd28, Fstl4, Stard9, Col1a1, Cadps2, Col1a2, Usp53, Klk4, Sdr9c7, Tmem178

Down-regulated or lower (33):
Adamts5, Apol6, Asb4, Bahcc1, Cd200, Col8a1, Evx1, Fam78b, Greb1, Hcn4, Insyn2b, Irag1, Kcnk1, Lgi2, Lox, Mef2a, Myh10, Myo5c, Pard3b, Pgr, Pi15, Plod2, Plppr5, Ptprz1, Rerg,
Ripk4, Shank2, Shox2, Thbs1, Tiparp, Trpc6, Vldlr, Whrn

Study: GSE110303, GSE110304
